Organism: Homo sapiens
Source: Harmonizome dataset Tahoe Therapeutics Tahoe 100M Perturbation Atlas
Set type: drug perturbation
Association: gene-drug perturbation associations by differential expression of gene following drug perturbation
Measurement: gene expression by RNA-seq

Increased expression (100):
- HSP90AA1 (heat shock protein 90 alpha family class A member 1)
- SMAD3 (SMAD family member 3)
- EEF2 (eukaryotic translation elongation factor 2)
- HSP90AB1 (heat shock protein 90 alpha family class B member 1)
- DYNC1H1 (dynein cytoplasmic 1 heavy chain 1)
- AKAP12 (A-kinase anchoring protein 12)
- TOP2A (DNA topoisomerase II alpha)
- MYH9 (myosin heavy chain 9)
- TXNRD1 (thioredoxin reductase 1)
- HSP90B1 (heat shock protein 90 beta family member 1)
- CAPRIN2 (caprin family member 2)
- ITGB1 (integrin subunit beta 1)
- PPP6R3 (protein phosphatase 6 regulatory subunit 3)
- HSPA8 (heat shock protein family A (Hsp70) member 8)
- FLNA (filamin A)
- NPM1 (nucleophosmin 1)
- SPTBN1 (spectrin beta, non-erythrocytic 1)
- SPOCK1 (SPARC (osteonectin), cwcv and kazal like domains proteoglycan 1)
- MACF1 (microtubule actin crosslinking factor 1)
- HNRNPA2B1 (heterogeneous nuclear ribonucleoprotein A2/B1)
- AHNAK2 (AHNAK nucleoprotein 2)
- CALM2 (calmodulin 2)
- ITGA3 (integrin subunit alpha 3)
- RBM39 (RNA binding motif protein 39)
- LPP (LIM domain containing preferred translocation partner in lipoma)
- HNRNPU (heterogeneous nuclear ribonucleoprotein U)
- PPP1R15A (protein phosphatase 1 regulatory subunit 15A)
- CLTC (clathrin heavy chain)
- DDX5 (DEAD-box helicase 5)
- PEAK1 (pseudopodium enriched atypical kinase 1)
- MKI67 (marker of proliferation Ki-67)
- PALM2AKAP2 (PALM2 and AKAP2 fusion)
- PRRC2B (proline rich coiled-coil 2B)
- RALY (RALY heterogeneous nuclear ribonucleoprotein)
- KIF5B (kinesin family member 5B)
- VCL (vinculin)
- TUT7 (terminal uridylyl transferase 7)
- TPX2 (TPX2 microtubule nucleation factor)
- EIF4A1 (eukaryotic translation initiation factor 4A1)
- LDLR (low density lipoprotein receptor)
- SPTAN1 (spectrin alpha, non-erythrocytic 1)
- MAD1L1 (mitotic arrest deficient 1 like 1)
- LDHA (lactate dehydrogenase A)
- ABL2 (ABL proto-oncogene 2, non-receptor tyrosine kinase)
- APLP2 (amyloid beta precursor like protein 2)
- RPS3 (ribosomal protein S3)
- HNRNPH1 (heterogeneous nuclear ribonucleoprotein H1)
- TBC1D22A (TBC1 domain family member 22A)
- DCBLD2 (discoidin, CUB and LCCL domain containing 2)
- RAB10 (RAB10, member RAS oncogene family)
- CENPE (centromere protein E)
- GLS2 (glutaminase 2)
- UBQLN1 (ubiquilin 1)
- RPL23 (ribosomal protein L23)
- TOP2B (DNA topoisomerase II beta)
- NAP1L1 (nucleosome assembly protein 1 like 1)
- MPRIP (myosin phosphatase Rho interacting protein)
- HUWE1 (HECT, UBA and WWE domain containing E3 ubiquitin protein ligase 1)
- DNAJC5 (DnaJ heat shock protein family (Hsp40) member C5)
- ANKRD28 (ankyrin repeat domain 28)
- COPB1 (coat protein complex I subunit beta 1)
- PLEC (plectin)
- CENPF (centromere protein F)
- CDK5RAP2 (CDK5 regulatory subunit associated protein 2)
- SET (SET nuclear proto-oncogene)
- IDS (iduronate 2-sulfatase)
- RASSF8 (Ras association domain family member 8)
- GNA12 (G protein subunit alpha 12)
- SFPQ (splicing factor proline and glutamine rich)
- AHCTF1 (AT-hook containing transcription factor 1)
- OSBPL8 (oxysterol binding protein like 8)
- TAC4 (tachykinin precursor 4)
- PPFIBP1 (PPFIB scaffold protein 1)
- CRIM1 (cysteine rich transmembrane BMP regulator 1)
- SF3B2 (splicing factor 3b subunit 2)
- DLGAP4 (DLG associated protein 4)
- MAFK (MAF bZIP transcription factor K)
- NUMA1 (nuclear mitotic apparatus protein 1)
- DNER (delta/notch like EGF repeat containing)
- GPRC5A (G protein-coupled receptor class C group 5 member A)
- CREBZF (CREB/ATF bZIP transcription factor)
- SNRNP200 (small nuclear ribonucleoprotein U5 subunit 200)
- IGFBP3 (insulin like growth factor binding protein 3)
- TUBB4B (tubulin beta 4B class IVb)
- SAFB (scaffold attachment factor B)
- LHFPL6 (LHFPL tetraspan subfamily member 6)
- CFLAR (CASP8 and FADD like apoptosis regulator)
- HERC1 (HECT and RLD domain containing E3 ubiquitin protein ligase family member 1)
- CEP83 (centrosomal protein 83)
- DDX10 (DEAD-box helicase 10)
- ZFC3H1 (zinc finger C3H1-type containing)
- NAV2 (neuron navigator 2)
- PSPC1 (paraspeckle component 1)
- PRKCA (protein kinase C alpha)
- DNAH14 (dynein axonemal heavy chain 14)
- TUBB (tubulin beta class I)
- HJURP (Holliday junction recognition protein)
- INTS6 (integrator complex subunit 6)
- KDM2A (lysine demethylase 2A)
- EIF4G2 (eukaryotic translation initiation factor 4 gamma 2)

Decreased expression (100):
- GAPDH (glyceraldehyde-3-phosphate dehydrogenase)
- ZMYND8 (zinc finger MYND-type containing 8)
- VIM (vimentin)
- ZC3HAV1 (zinc finger CCCH-type containing, antiviral 1)
- SERPINE2 (serpin family E member 2)
- IGF2 (insulin like growth factor 2)
- TMSB10 (thymosin beta 10)
- PTMA (prothymosin alpha)
- FNDC3B (fibronectin type III domain containing 3B)
- PLOD2 (procollagen-lysine,2-oxoglutarate 5-dioxygenase 2)
- DST (dystonin)
- RAD51B (RAD51 paralog B)
- ZBTB20 (zinc finger and BTB domain containing 20)
- N4BP2L2 (NEDD4 binding protein 2 like 2)
- MT2A (metallothionein 2A)
- ZNF609 (zinc finger protein 609)
- PHLDB2 (pleckstrin homology like domain family B member 2)
- PKM (pyruvate kinase M1/2)
- CD44 (CD44 molecule (IN blood group))
- CNOT2 (CCR4-NOT transcription complex subunit 2)
- ZNF638 (zinc finger protein 638)
- RIGI (RNA sensor RIG-I)
- WARS1 (tryptophanyl-tRNA synthetase 1)
- SLC25A37 (solute carrier family 25 member 37)
- DSE (dermatan sulfate epimerase)
- PNRC1 (proline rich nuclear receptor coactivator 1)
- SERPINE1 (serpin family E member 1)
- FAM3C (FAM3 metabolism regulating signaling molecule C)
- ASH1L (ASH1 like histone lysine methyltransferase)
- GPC5 (glypican 5)
- DYNLRB1 (dynein light chain roadblock-type 1)
- IGF2BP3 (insulin like growth factor 2 mRNA binding protein 3)
- HILPDA (hypoxia inducible lipid droplet associated)
- MTHFD1L (methylenetetrahydrofolate dehydrogenase (NADP+ dependent) 1 like)
- IFIT3 (interferon induced protein with tetratricopeptide repeats 3)
- ELL2 (elongation factor for RNA polymerase II 2)
- KMT2E (lysine methyltransferase 2E (inactive))
- TBC1D5 (TBC1 domain family member 5)
- SEMA4B (semaphorin 4B)
- RBMS1 (RNA binding motif single stranded interacting protein 1)
- UGCG (UDP-glucose ceramide glucosyltransferase)
- SEMA3A (semaphorin 3A)
- STXBP1 (syntaxin binding protein 1)
- NAMPT (nicotinamide phosphoribosyltransferase)
- PHF20 (PHD finger protein 20)
- TXNIP (thioredoxin interacting protein)
- IFIH1 (interferon induced with helicase C domain 1)
- PABPC1 (poly(A) binding protein cytoplasmic 1)
- POLR2A (RNA polymerase II subunit A)
- CD55 (CD55 molecule (Cromer blood group))
- EGR1 (early growth response 1)
- S100A9 (S100 calcium binding protein A9)
- FTL (ferritin light chain)
- ATM (ATM serine/threonine kinase)
- TPT1 (tumor protein, translationally-controlled 1)
- HLA-A (major histocompatibility complex, class I, A)
- HLA-B (major histocompatibility complex, class I, B)
- REV3L (REV3 like, DNA directed polymerase zeta catalytic subunit)
- ZBTB35 (zinc finger and BTB domain containing 35)
- SCAPER (S-phase cyclin A associated protein in the ER)
- TAOK3 (TAO kinase 3)
- UBE2E1 (ubiquitin conjugating enzyme E2 E1)
- CDKAL1 (CDKAL1 threonylcarbamoyladenosine tRNA methylthiotransferase)
- ERO1A (endoplasmic reticulum oxidoreductase 1 alpha)
- RPL35A (ribosomal protein L35a)
- DERA (deoxyribose-phosphate aldolase)
- ZNFX1 (zinc finger NFX1-type containing 1)
- FNDC3A (fibronectin type III domain containing 3A)
- UBE2E2 (ubiquitin conjugating enzyme E2 E2)
- B2M (beta-2-microglobulin)
- FTH1 (ferritin heavy chain 1)
- TAF15 (TATA-box binding protein associated factor 15)
- RBPJ (recombination signal binding protein for immunoglobulin kappa J region)
- IER3 (immediate early response 3)
- TERF2IP (TERF2 interacting protein)
- GNPDA1 (glucosamine-6-phosphate deaminase 1)
- SSH1 (slingshot protein phosphatase 1)
- VMP1 (vacuole membrane protein 1)
- DSCAM (DS cell adhesion molecule)
- RBMS3 (RNA binding motif single stranded interacting protein 3)
- DYNC2H1 (dynein cytoplasmic 2 heavy chain 1)
- ENO1 (enolase 1)
- MBNL2 (muscleblind like splicing regulator 2)
- MAML2 (mastermind like transcriptional coactivator 2)
- MARCKS (myristoylated alanine rich protein kinase C substrate)
- MAP3K2 (mitogen-activated protein kinase kinase kinase 2)
- HMGA2 (high mobility group AT-hook 2)
- SEMA3C (semaphorin 3C)
- KCNMA1 (potassium calcium-activated channel subfamily M alpha 1)
- MYOF (myoferlin)
- GOLGB1 (golgin B1)
- ESYT2 (extended synaptotagmin 2)
- IFIT2 (interferon induced protein with tetratricopeptide repeats 2)
- SCMH1 (Scm polycomb group protein homolog 1)
- H3-3B (H3.3 histone B)
- NCEH1 (neutral cholesterol ester hydrolase 1)
- FAM177A1 (family with sequence similarity 177 member A1)
- IGF2BP2 (insulin like growth factor 2 mRNA binding protein 2)
- AKAP9 (A-kinase anchoring protein 9)
- SPATS2 (spermatogenesis associated serine rich 2)

Set: Rapamycin_SW 1271
Rapamycin perturbation in SW 1271 cell line (Tahoe Therapeutics)
